# TRIM24

Organism: Homo sapiens
Source: CM4AI KOLF21J CRISPRi Gene Perturbation Atlas, Harmonizome

Up-regulated genes (228):
ABCG5, ACYP1, ADAM23, ADIRF, ADRB1, ADTRP, AFF3, ALDH1L2, ALDOB, ALG10B, ANGPTL5, ANKRD63, APBB1, APOH, ARL4D, ATP2B3, ATP6V0B, ATP6V0E1, BANF2, BCKDHB, BEST3, C10orf90, C1QTNF2, C20orf202, C5orf46,
C7orf33, C9orf50, CASQ1, CBY2, CCDC195, CD22, CDSN, CEBPE, CELA3B, CHAT, CHRM1, CIMIP4, CIMIP7, CLDN22, CMKLR2, CMTM5, COA3, COXFA4L2, CPA2, CPSF7, CPXM1, CSPG5, CTCFL, CXorf65, CYB561A3,
CYP2C9, CYP2E1, CYSLTR1, DDX19A, DGCR6, DHH, DND1, DSG3, EIF2S3B, EOMES, EPX, ERG28, ERVFRD-1, EVPL, EXOC8, EXOSC1, FAAP24, FAM133B, FAM219A, FAM81B, FCER2, FCN1, FOXA1, FOXC1, FOXE3,
FOXO1, FRMD3, GALR3, GATA3, GIT1, GPAT2, GPR35, GPRC5A, GSDMC, H1-10, H3-7, H4C14, HAMP, HBE1, HHIPL2, HMGB3, IL18R1, IL4, IL40, IL9R, INHBC, INTS4, IP6K3, IQCF1, IRX5,
ITGB2, ITIH2, JCHAIN, KCNK7, KCNN4, KHDC1L, KHDC3L, KITLG, KLHL29, KRABD1, KRT3, LACTBL1, LAG3, LCN12, LDB3, LOC102724877, LOC124903372, LRRC36, LSP1, LTAP1, LYPD6B, LYZL6, MBD3L3, MGAM2, MGP,
MPC2, MRPL46, MUC6, MYCN, MYH13, NBPF9, NLRP6, NLRP7, NPM1, NUTM2A, OOSP1, OR10K2, OR52E6, OR52K2, OR52P1, OTOP2, P2RY13, PAG1, PAX5, PCDHA7, PCDHB4, PDYN, PEAR1, PFDN1, PGAM1,
PIGW, PIGZ, PLAC9, PLCG1, PLIN2, PLXNB3, POF1B, PPEF2, PRM1, PRODH2, PSD2, PSORS1C1, PTGFR, PTGIR, PTPN20, PYGM, QNG1, RAB22A, RAB4B, RAB6D, RGPD3, RILPL2, ROBO4, RPL17, RSRP1,
RTN4, RUNDC3A, SALL4, SCNN1G, SFTPB, SLC6A1, SLCO1C1, SLX1B, SMIM22, SOAT1, SPAG16, SPATA25, SPDYE4, SPEM1, SPI1, SRF, TAAR1, TAF9B, TALDO1, TBC1D26, TCN2, TDO2, TDRD10, TENT5C, TEX101,
TEX38, TGM5, TLR6, TM4SF20, TMEM106C, TMEM270, TMPRSS15, TMPRSS3, TOMT, TOPAZ1, TPPP3, TRAM1, TRAPPC6B, TRIM23, TRIM73, TSHB, TWIST2, UBA2, UCN, UGT1A10, VSIR, WFDC11, ZFAND6, ZNF534, ZNF560,
ZNF705A, ZNF728, ZNF804B
